# BRD-K94012289_OSI-027_PC3_24_h_1.11_um

Organism: Homo sapiens
Source: Harmonizome dataset LINCS L1000 CMAP Signatures of Differentially Expressed Genes for Small Molecules
Set type: small molecule perturbation
Association: gene-small molecule associations by differential expression of gene following small molecule perturbation
Measurement: gene expression by L1000 assay

Increased expression (83):
N4BP2L1, CST1, FLRT2, PXDN, RSRP1, HLA-E, CDKN1B, HSD17B11, CDK14, TXNIP, P4HTM, TSPAN31, LETMD1, 1060P11.3, IGFBP7, NET1, GCC2, PAN2, ARMCX1, MSLN, TIMP1, CCN2, RPL36, IARS2, BHLHE41,
TPP1, SFRP4, IGF1R, PDK4, CEACAM6, EFNA1, TFPI, ORAI3, DUSP4, KCNN4, TIPARP, EFEMP1, AMOTL2, MGP, DEPP1, TGFBR2, RTN2, BASP1, CITED2, CCNG2, ZSCAN18, SLC2A10, S100P, TMEM230, SNHG32,
ST6GALNAC2, CD55, LXN, GSN, NEAT1, PRSS23, SSPN, EGFR, SEMA3A, IRS2, H2AC25, LAMB2, HSPG2, ERBB2, RBKS, TM4SF1, ZNF185, LGALS3, DAB2, PNRC1, ALDH6A1, TACSTD2, KRT19, NOP53, ADGRG2,
CSGALNACT1, ZFPM2, GOLGA8A, NT5E, TFF1, CIRBP, PPL, MET

Decreased expression (67):
ACAT2, AMD1, BNIP3, CA2, CADM1, CCL20, CCNE2, CDC25A, CDC6, CDK2AP1, CEACAM7, CHORDC1, CXCL8, DBF4, DDIT4, FABP1, FADS1, FAM162A, FASN, HAT1, HIGD1A, HK2, HP, HSPA14, IDI1,
IGHD, IGHM, IGKC, IGKV4-1, IGLJ3, IGLV2-23, IGLV3-19, IL13RA2, INSIG1, JCHAIN, JMJD6, LRRC59, MCM10, MICAL2, MLLT11, MMP12, MYBL2, PBK, PFN2, PHLDA2, PIK3R1, PLOD2, POLE2, POLR3G, PRKCB,
RGS1, RUBCNL, SATB2, SCD, SDC1, SFN, SLC26A3, SNAP25, SNX10, SUB1, TDO2, TF, TFRC, TIGAR, TUBB2A, TUBG1, WIF1
